Set: GSE118548 1 V 0 TRAMETINIB HUMAN
Species: Homo sapiens
Database: Enrichr library RummaGEO DrugPerturbations 2025
Study: GSE118548
Set type: genes differentially expressed after treatment with a drug or compound
Resource: https://rummageo.com/

Up-regulated or higher (1476):
CTSL, GLCE, S100A11, H2BC4, ALDH3B1, ABHD14B, TMEM256, ABCA5, GJB4, DEGS2, TCP11L2, GALNT2, GRK5, OPHN1, PRAF2, HES2, TLN1, ATOSA, ZNRF3, EVI5, AGTPBP1, ABTB3, H2AC6, EHHADH, RNF24,
GADD45B, IL6ST, BCKDHB, FN3KRP, P4HA1, ULBP1, EGFL7, PIK3R1, BSCL2, MKRN1, PCYOX1, NPHP3, AP1G2, USP8, IMPACT, PIK3C2A, SIDT2, CTNNAL1, FZD7, CCDC85B, ENDOD1, SEMA5A, LFNG, SMIM14, PPDPF,
ZMAT3, TMC4, KHNYN, ARRDC4, TJP1, ATRN, FRMD5, GPATCH2L, RYBP, MBOAT2, AK1, PKD1, STXBP3, GPC1, NUDT18, GALNS, TBC1D7, NQO1, CPM, TWSG1, LRBA, ORAI3, CLCC1, PLXNA2, CBL,
ANXA11, IGFBPL1, ID1, ZNF699, TUBGCP5, CXADR, METAP2, RALGAPA2, IDH1, GLG1, PRNP, DISP3, PLEKHG1, ZNF611, CTSV, MMP24OS, IFT88, MYO1D, ZBTB41, ARRDC3, LGR4, DMTF1, UCP2, ERN1, CYP20A1,
RNF141, PIEZO1, GABARAPL1, ZNF138, PCDH10, RTN3, ITGB1, F8A3, ZFYVE1, EIF5A2, LCMT2, GZF1, GRIPAP1, TRIM24, HEXD, DNASE1, VPS18, FAM120B, KLHL7, PPP3CA, RTF1, PABPC1, SCGB3A2, METTL25B, ZNF91,
SLC30A4, ITGA6, TAF7, HABP4, HLA-E, ACSL3, ETFRF1, MKNK1, SQSTM1, NXPH4, H2BC12, MROH1, SERPINB9, MAOB, KIF3A, MAN2B2, RTL8C, ALDH4A1, H4C15, OS9, TESK2, AK3, MISP, LAMC1, ABCB9,
MAN1C1, ABCB1, TM7SF2, TNRC6C, ZFAND4, HAUS3, FTH1, REXO2, GAN, GIGYF2, IMPA1, PIGQ, NRGN, CCPG1, CMTM6, CD24, TNFAIP8, H2AJ, PCTP, CYP2S1, PLEKHB1, ITGB4, MAPK8IP3, SLF2, EMC10,
SMC5, CREB3L2, TECPR2, CCDC69, SIK2, TP53INP2, SEC31A, SMIM10L1, WDTC1, REPS2, FAM220A, BMP7, ATP1B3, PINK1, ZKSCAN2, JUN, GBP2, ANXA5, CDR2, VPS8, XPR1, H1-2, CD177, CELSR3, MFHAS1,
SHTN1, ITGA2, SLC40A1, ADAM22, GSTK1, WWC3, PNMA1, TRIM58, PGM3, LLGL2, JDP2, RECQL, ECE1, CPT2, H6PD, SHOC2, FBXO32, ENTPD7, ZNF280C, RHBDF2, VSIR, EPDR1, VAT1, ELOF1, MAPK8IP1,
ADI1, CD59, STAM2, B4GALT4, PLPP6, ATP8A1, NIN, KIFAP3, FADS2, PARVA, TMEM45B, FSTL3, MKNK2, LACC1, SARAF, SYNJ1, LRRC58, PNRC1, MYH9, H1-10, ZNF280A, SCPEP1, OSBPL8, ZMIZ1, TSTD1,
CNN3, RCOR1, GAREM1, HSP90AA1, UBE2D4, ALDH6A1, MCOLN1, PMEPA1, PRKCSH, TSPAN31, ARHGAP26, SYNPO, MFGE8, PPFIA1, HMOX1, MAP1LC3B, SETX, EPS8L2, PPP6R3, CRIM1, ZBED5, NCBP2, USP38, CBX5, EFNB2,
WDR26, PRRC2B, ARHGEF12, MICA, MARCKSL1, YWHAZ, TMEM184C, CSNK1G3, SEMA3C, DMXL2, ARFIP1, SERPINB1, APBB2, SRD5A3, TRAPPC9, DNAJB1, NEURL1B, GCA, C6orf132, ABCD3, BCLAF3, PTPRK, NUDT4, ZCCHC14, ACACB,
DUSP12, FKBP5, RNF123, BBS2, RUSF1, DNM3, GARIN5A, ZNF197, RHBDF1, MTHFR, ULBP2, FAM111A, MTM1, C5orf24, ACBD7, ELOVL5, PPP1R14C, DGAT1, GNB5, NRBP2, HGSNAT, MEGF6, ZC3H10, HPCAL1, YPEL1,
CPNE1, AMFR, AFAP1, KRT20, PACSIN2, SMCHD1, PNPLA8, AGA, HYCC1, H3C13, HACD2, TTC3, EPHX2, ADAM10, ZNF518A, POF1B, ATF7, PRSS35, TANGO2, ARHGAP29, PEPD, ZNF83, CPEB4, LRPAP1, PPARGC1A,
VWA5B2, MICAL1, TDRKH, GSN, HIF1AN, SNAP23, CALM1, PIGH, RABIF, PTPN12, SERTAD1, PLPPR2, PRMT2, TFAP2C, PICALM, SYNM, JUP, GOLM2, SLC25A30, RASSF10, FUCA1, PBXIP1, CHMP4B, PCDHB16, SESTD1,
FAM107B, NCOA1, KDM5B, CHORDC1, ZSWIM6, ARFGAP3, TSPAN3, GSTM3, RNASEH2C, CARHSP1, TCAF1, FBXO11, OGDH, SACS, SNX10, CDC42EP3, GCFC2, HADHB, UBTD2, SLC7A7, NEO1, MINPP1, AMOT, GDE1, WASHC4,
TTC14, CPNE3, PPP1R15A, SPICE1, FAM161B, CRTAC1, ZXDC, PIKFYVE, TRAFD1, ZNRF2, APP, ABCA7, KNL1, DPYSL2, MYOF, GSK3B, HSP90B1, HEXIM1, CLDN4, EIF2AK1, NAGA, ASNS, TXNRD1, IER2, PIP5K1C,
JUND, CLMN, SPTLC2, MIDN, CCNDBP1, CEP290, GXYLT2, VPS41, SLC16A1, NPTN, BCAP29, ZZEF1, SKAP2, ZNF10, SP4, SEC14L1, SH3BGRL3, OAZ2, ZNF703, MPHOSPH9, PLCD1, MORC4, SLU7, TUBB6, ADAT1,
SPTB, HEATR5A, CREG1, ITGA3, MLLT3, ZSWIM8, TOB1, ZNF528, GK5, PDCD6IP, NEDD9, SCARB2, SLC35E4, FAM241A, ZFYVE16, SLC7A8, CDYL2, ADM, HNRNPLL, HP1BP3, OCEL1, DENND10, RAB4B, ASAH1, ERV3-1,
RCAN3, TEX2, TRIM23, TUBB3, NATD1, WNK1, PHYH, CNFN, PNPLA2, PHF20, DDIT4, MAP6, ARL13B, GCHFR, TRAM2, RHOV, ROBO1, UBQLN2, CCDC93, KRABD5, SFTPA2, MAN2A1, MMP14, EEIG1, USP9X,
NEBL, SEPTIN10, ENPP5, DENND2C, OTUD1, TTC12, GOLPH3L, VSIG2, FOS, KAT6A, SMAP1, UNC119, FOSL2, TMEM131, FAM89B, ATP6V0C, SEC14L2, MAP4K4, REPS1, PRKCA, NEK9, CAMSAP2, USP25, GNPTAB, TTC19,
SLC38A10, TBC1D8B, RTL10, VSIG10, ERCC6, ARMH4, FBXO33, ZYG11B, NPTX2, SOX9, CTR9, ADARB1, TAX1BP3, COL6A1, KIAA0930, SPPL2B, EMP1, OGA, EIF4G2, RRAGA, DPP4, DUSP18, ATXN1, NBR1, RAPGEF2,
VIPAS39, ST14, SLC30A9, NFKBIZ, C11orf71, SENP8, CRYBG3, PCNX4, FZD9, TXNIP, ATP1B1, NFYA, AHNAK2, MYBL1, ESYT1, BBS10, ALS2, LRP11, SLC38A2, GCLC, GPRC5A, MYL12A, NHLRC1, DPYSL3, CAVIN1,
CCND1, STX17, MCU, CCDC92, ELL2, CLIC4, RAB21, UBE2H, CCNYL1, CNNM4, ARL6IP1, IER5L, CDKN2B, LOXL2, RMND5A, NPC2, DHRS12, STX12, FAM222A, RIPK1, SNX19, SCD, CTNNA1, ERCC6L2, EXOC6,
TIGD2, WDR31, ATF7IP, KCTD21, CREBL2, SAMD4A, RANBP9, CUL9, TSG101, CCSER2, EZR, P4HA2, CSRNP1, AHR, SPINT1, PCBP3, DGCR2, UACA, IRS2, CYP2U1, WWTR1, PITRM1, KDM4B, COLEC11, PCNX1,
PIGX, KDM1B, IRF6, HOXB6, FTL, THNSL1, UBE4A, LRCH4, FAM177A1, TAX1BP1, BAMBI, ABTB2, SRD5A1, KLF6, SLC9A7, ZER1, SLC2A13, DLGAP4, SKP1, ADD3, SECISBP2, HAPSTR1, GSTT1, CRISPLD2, CYB5D2,
LUZP1, PPL, TMEM242, DHX29, UBN1, SPAG9, PCLO, P2RX4, RRAGC, GPR153, RAPH1, ACER3, ENPP1, BMF, SLC25A1, LRCH3, ACVR1, ABAT, APAF1, SEC63, KIF1B, PDCD4, GRHL1, SEMA4F, INPP4A,
GDPD5, ESPN, VRK3, SPPL2A, ORC4, RRM2B, ACTN4, REEP6, POLR2L, PELI1, TTL, GLS2, SEC22B, FBXL4, MAPK8, SMARCA5, GDF11, AACS, PLBD2, FNBP1L, YPEL5, HPCAL4, RALGAPA1, ESYT2, UBE2A,
RNF128, HSD17B12, ACSF2, C14orf132, CEMIP2, ZNF84, RAP2A, CCDC112, LRATD1, ARPIN-AP3S2, GALNT1, APMAP, CTNNB1, TINF2, TFAP2A, CYTH3, SDHA, STAU1, KIAA0513, POLH, RETREG3, AMN1, LMNA, PIK3C3, OAT,
PPM1J, OSBPL10, OPTN, UXS1, APLF, PAG1, PJA2, CITED2, ATP2B1, TGFB1, UNC13B, TMEM187, IER5, AKAP13, PPM1L, VPS72, FILIP1L, CDC42BPB, ZFP36, KIDINS220, PBRM1, RHOB, SCGB1D1, CCNG2, SLC41A2,
RSPH3, FARP1, H3C7, UBC, CLYBL, PERP, RTN4, ANXA7, ZBED8, NBPF1, BTG1, TCP11L1, F11R, STAU2, PHLPP2, BRCC3, TBC1D20, TENT5A, BSG, ARL3, ALAD, NETO2, SEL1L3, SPATA7, PAPSS1,
TMEM263, SPTAN1, SLC6A8, SPINT2, KANK2, RHBDD2, TXNDC16, ANKRD1, CTBS, ARHGAP5, DOCK9, DAG1, FOXRED2, RHOC, DCBLD1, SGMS1, VCP, ATP6V1A, ARHGAP12, LIMA1, FGD6, ARL4C, ZNF761, TXNDC12, CTSB,
GXYLT1, SLC12A4, FLNA, UPF3A, TOMM34, METAP1, PTPRJ, GFPT1, ZNF347, POLR3GL, PTEN, MED29, LPIN2, DTNB, CCDC186, STK17B, CDPF1, NOTCH1, IER3, BBS7, YIPF3, TJP3, CASP3, LAMP2, SPECC1L,
KIAA0232, IQGAP1, SLC1A4, SNX29, ATP6V1D, CRYL1, KIAA0319L, SLC16A4, BACC1, USO1, ZFAND6, NPNT, TXNRD3, NBEAL1, ATP6AP2, F8A2, TBC1D16, TENT4B, ZC3H8, INPP5F, TEP1, METTL14, TMEM116, HIF1A, ALDH3A2,
KRT18, HECTD4, TMEM179B, PKIB, EGLN1, SP8, RNF216, FAM234A, FAM91A1, SRXN1, GSTZ1, FOXO3, PSIP1, POTEF, ITM2B, OSBPL1A, MRTFA, TMEM132A, MAPRE2, WDR47, PARP11, TAOK3, KCNN4, KANSL1L, GJA3,
ITSN1, ARL15, SECISBP2L, EHD4, P3H1, BMP8B, NFAT5, DPP3, TUBA1A, VDAC2, TP53INP1, ACADSB, DOP1B, DNAH3, PPFIBP1, ABCG1, CYSTM1, NCOA3, SAMD5, GNB2, CYP4F11, FBXO41, ANKMY2, PPP1R21, DNMT3B,
CABIN1, NRBP1, SERPINI1, MCL1, KCNV1, CGN, EPM2AIP1, RAP1A, TMEM175, GPS2, TUBB4B, B4GALNT3, PPP1R10, IFT52, PLEKHG3, FBXO21, GRN, SKI, S100A10, BCORL1, SLX4, C1QL1, NDUFV3, ZMYM5, TINAGL1,
LRRK1, ZCCHC12, PSD3, JARID2, ZNF490, TES, GM2A, TMEM131L, DNAJB2, CLDN9, SAMTOR, TTPAL, CD82, ACAP2, SUSD6, AAMDC, BRIP1, CDH24, ZKSCAN5, GPR137B, STX7, ZNF214, GLYAT, NPPC, DHRS2,
ENSA, SMIM24, AGL, BNIP3, VEZT, ULK1, ABCC10, PTPN6, ZNF160, ITGAV, ARHGEF26, SLC16A2, RAB33B, PYGB, SORT1, TMEM127, STIM1, GOLGA6L9, FRMD8, PPP1R13B, PLXNA1, ACSL1, PDE6D, TRNP1, SNTB2,
VPS39, ORMDL2, XPC, ABHD12, GNAS, CCNI, EPG5, HSDL1, HLTF, ABRAXAS1, PPP2R3A, PRKAR2A, TBC1D4, ETFDH, SERINC5, YPEL3, CHMP1B, MMP15, AFF4, SYNJ2BP, ZIC2, SLC16A13, NDRG1, SESN2, SELENBP1,
IL18, OPN3, TMX4, FSCN1, MAN1A2, LPCAT2, TECR, FZD1, ASS1, ZNF697, ZKSCAN1, STRADA, LSR, IKBIP, DNAAF3, SGTB, PHGDH, TBC1D8, ANKHD1-EIF4EBP3, CZIB, SLC35A5, STK17A, ATF3, ROGDI, MAP2K1,
WDR44, FAM149B1, APLP2, GRB10, SOX13, BMP8A, ABTB1, AHCYL1, SSB, CFAP184, SEC24D, OSTF1, PRKD2, GABRP, CBX4, MANBA, MCRIP1, NMNAT3, TRAK2, SRRM2, SUFU, CDKL5, ZNF75A, WDR19, TBCE,
QSOX1, CHRNA5, ZNG1B, MXD4, EFL1, SYAP1, PDE4DIP, SMPD3, POLR2A, BAG3, H1-0, ZBTB37, ZCCHC24, THAP6, PNPLA4, NDST2, CASK, CCDC90B, ACTG1, TRIOBP, MARCHF3, PLA2G15, EID1, SEMA6C, TAC4,
ITPR2, SLC9A1, PTPRG, GPX4, STK35, CSRNP2, CDC42BPG, PEAK1, JAK1, PCMTD1, LGMN, ID2, ABHD4, PODXL, KLHL28, TMEM50A, FYTTD1, SOS2, USP53, DDAH2, NT5DC1, EEF2K, DGKQ, NMT2, ANXA2,
PPP1R2, TMEM230, ZNF322, TTC7A, LTA4H, MAP3K14, PTPN13, AXIN2, NBPF3, MOB3A, P3H2, KIAA1191, RPS6KA2, ARL2BP, CIRBP, ACAD10, PIK3C2B, CD44, FRMD6, EEIG2, LAMC2, MINDY2, VGF, SKIL, GNAI2,
NXF1, PTGR1, NHERF1, KCNC3, G3BP2, ZNF28, BECN1, ABHD3, ZIM3, UBL4A, TARS3, RIMKLA, TSPAN5, ATP11B, DNPEP, SWAP70, HDAC5, ARHGEF7, BICDL1, PLXNB2, H2BC21, TFPI, CNBD2, RHOBTB2, SDCBP,
GDI1, FAN1, NXN, CHPF2, MSX2, GTF2B, PGM2L1, BEST1, DOK4, TERF2IP, DSPP, RNF19A, IL1RAP, MFSD11, ALCAM, CASTOR2, EPHB3, SYP, L1CAM, LARGE1, LDLR, BBLN, SPATA2L, EIF4G3, SERINC1,
MYH14, MYO6, MXRA7, TBX3, NPC1, SERPINE2, LYPD3, MID2, CSGALNACT2, SLC66A3, AFDN, ARPC1B, LY6G6F, ZC2HC1A, KRCC1, MGST3, ZNF81, TPM4, ELF3, LACTB, MTRES1, RNF43, EFNA4, HEG1, BAIAP2,
PSEN1, TSC22D2, TPCN1, ELOVL7, ARHGEF18, H2BC5, SLC38A3, SGK3, CHAF1B, CCDC82, PTTG1IP, PTER, SLC5A3, BBS12, JOSD1, INSIG1, JRKL, TMEM184B, ZNF385A, TMEM65, LRP6, ATG2A, DNAJC1, PLA2R1, EHD2,
VKORC1, GNPTG, RIOK3, TMOD3, MYO9B, DENND5A, BNIP5, NANOS1, MEF2C, MFSD12, SESN3, PCK2, RNF20, TSPAN13, ZNF493, ZNF445, ZNF766, KRT19, EXT2, SLC6A4, ASAP2, RNF146, ACOT11, METTL27, CAPN5,
HOXB7, PEA15, CLU, FAM13B, TRIM66, SLC48A1, POLGARF, VPS13A, NDFIP1, KLHL12, FOCAD, GADD45A, ERC2, NAGK, DOCK5, FER, PRKAR2B, MIB1, KIAA1958, TOR1AIP2, TRIM36, SH3PXD2B, CD55, TSPYL1, NEK1,
DEGS1, MUC13, MICU2, GGPS1, TCFL5, GLCCI1, DHFR2, IRAK4, MPND, SLC38A1, FAM3C, FA2H, RTN2, HHLA1, PI3, MIMS2, SUCO, LPIN1, RNF103, ACO1, WDCP, CYP1A1, RCBTB1, PTMS, DNAJB4,
MMP1, ATP2B4, CYP1B1, AKR7A2, PALLD, MMAB, TKFC, SOAT1, KDM4A, RAB5B, CCN2, XYLT1, STXBP1, ZNF654, SLC4A8, PLCD3, SRGAP2, ZDHHC17, SLC44A1, RHOF, BAIAP3, PKM, ATF7IP2, WBP1, DCXR,
HOMER2, STK24, KLC3, CLSTN1, GALNT10, HNRNPH2, NINL, CPLANE1, KRT8, NUDT7, ZNF701, MEGF9, TIMP2, TRIM62, MGAT4A, AUTS2, TIPARP, KLHL24, IGSF3, PABIR1, MYCL, CHTF8, ATP6V1E1, RAB43, ZNF564,
ADCK5, RPAP3, SORBS1, IGF2R, LONP1, RETSAT, DENND4C, HEATR5B, CEP170B, USB1, USP47, MATN3, ODF2, CYB5R3, ENO2, ZNF799, TCAIM, GNS, SC5D, RABGAP1, SH3BP4, TUFT1, SIRT2, STIM2, EPHX1,
MYO1E, PTPN23, USP11, UROS, CETN2, CEP104, SIRAL1, ATP6V1C2, AP1S3, UBR3, RTN4R, EVI5L, CADM1, SMPD1, ARSD, PCP4L1, SYTL2, SERPINB2, HOXB9, SOWAHB, TMEM181, TTYH3, ASCC1, KDM3A, PAIP2B,
AAK1, TSPYL2, ACOX1, HOXB8, B4GALT1, SNX7, SPECC1, SLC35F5, TRIM37, TMEM50B, UMAD1, TP53I3, RAB11FIP3, EXOC6B, TSPYL4, CDON, ZNF33B, VIL1, SUN1, BRD2, LPCAT3, BMPR2, BMP2K, H2AC11, SLC49A4,
SLC6A20, PROC, GTF2A1, CLIP2, SGK1, CDH15, BNIP3L, H3-3B, BCL6, FZR1, MAN1A1, EIF4A2, DPY19L1, SUMF2, GLUL, MFSD6, CSRP1, ZNF713, ANKRD50, GALT, GCC1, IDS, ALDOC, INTS8, SRPK2,
EIF4EBP2, EPB41L3, ETV5, BCL2L11, OTUD5, RAB3B, IDI1, PLPP1, RUNX1, FOXQ1, PPP2R5B, CSTB, MAP3K9, FDFT1, SERTAD2, TNPO1, PTPRA, FNBP1, KHDRBS3, UBL3, PLXNA3, PLD3, EPAS1, SIRT1, KRT15,
SSBP3

Down-regulated or lower (1795):
UGT1A6 FBXO4 RASL11A CEMIP INCENP MRPL15 HSF2BP CEBPG POU5F1B TMEM254 CEACAM6 LSM2 CLCF1 NDUFB7 ZCCHC9 LIMK1 TGIF2 COQ3 SRSF6 NARS2 AOPEP NMI FANCI EEF2KMT TYW1
DNTTIP1 PBX2 USP3 MRPL24 CXCL2 NT5DC2 TRIT1 NCR3LG1 TPCN2 RRP12 EFNA2 GID4 PATL1 TMEM94 CACYBP MED8 NAA25 DDX49 DEF6 RPIA DNPH1 CA9 CTDNEP1 RPUSD4 GANC
RRP8 WDR18 RASSF1 RACGAP1 ZNF692 U2SURP MESP1 WIZ PFKM MDM2 RAB33B MOK TMEM184A ATP2C2 MTHFD1 GJB1 HINT3 NME4 ABCC9 POLE2 C1QBP TIPE1 TMEM216 MRPS15 NCOA7
RWDD4 TDP2 NAV3 NAGPA B3GNT6 PSMG2 GALNT5 L3MBTL2 ADAT2 TROAP SRSF7 DLAT GREM1 SCFD2 MAPK13 KLHL3 NTAN1 PRXL2A SHLD2 PFDN2 SLC61A1 TPM2 HEPH ZNF367 PDSS2
MAIP1 TIMM13 NUDT21 SLC35C1 ELMOD3 GADD45GIP1 PAXBP1 LZTS2 NOP16 SRP72 RABL6 CISD3 MKX DDX23 PGAP2 ZWILCH POP7 EGLN2 MRPS17 PGGT1B MRPS10 PRICKLE3 ZNF239 PARP2 LIN9
CYB561 ZC3H15 MRPS5 UBE2G2 CXCL5 HAUS7 DHX34 PLEK2 ACY1 SLC22A5 SOCS3 TFR2 TRIP10 WBP11 RARG HILPDA DEPTOR TRIM16 NSUN5 TSLIG3C DCP1A SNRPD3 ACSS1 CUL4A C11orf58
SLC25A32 TRIM7 SMIM22 NAT10 UVRAG CIAPIN1 RMDN3 DCPS HAS3 PPARGC1B ATAD3A CDK4 KNSTRN GLIPR1 NSMCE1 ALKBH3 PRKAR1B KRT23 COIL MTFP1 WDR76 PPT2 ARID3A DDX56 BAG2
BZW2 ZNF343 NFKBIL1 NRP1 PRMT1 BICRAL TIMM10 PPP1R14B MDFI BCAT2 TESMIN MYB PPM1G PLAUR BAIAP2L2 AKAP1 FAH EPS8L3 FAM131B SMYD5 FARS2 SMIM15 MCM10 EIF3M TOR3A
PTPRH EIF4B MED22 KRTAP4-9 CNOT9 ZMYM3 TBXAS1 BSPRY C2orf72 FOXA2 YRDC PEF1 MZT2A DTYMK GNPDA1 RGL2 WDR46 NELFA CCT3 C1orf159 SPRYD7 CXCL11 ZBTB12 SORBS3 PRPF31
NSA2 SRRT TOPBP1 SERPINH1 PSMC1 FANCG KANTR TMEM141 USP36 HNMT MRPS24 ISY1-RAB43 NSD2 BCL2L2 CLN6 DHX37 MYBL2 TRAF5 ALYREF DEDD MRPL3 EPHB2 MRPS16 POLR3G STOML2
SLC25A26 SHISA5 CLCN4 NUS1 NOB1 OLFM4 SOCS2 MTFR2 GTF2I CKMT1A ALKBH6 LIF NEK3 MANEAL TCOF1 ANKS4B RELB ADGRF4 INO80E UMPS EEF1AKMT2 NDUFA9 TSEN54 PLEKHJ1 SBNO2
PRR7 NPAS2 ZC3H7B REXO4 LAD1 MANBAL KLHL13 KIRREL1 EN2 HOXA7 LRFN4 LSM7 SULT1B1 FCGBP LRIG3 BUD23 LYSMD2 IL15RA FTSJ1 PPP4R3A URGCP CDC25A DCLRE1A TNFRSF14 PUS10
PSMD7 HAUS1 NAA50 TRIM14 TMEM79 REPIN1 CLDN2 EXOSC7 PLEKHS1 AKAP12 LYAR MRPL55 ECPAS PRDX4 WDR12 EIF3K USP25 OTULINL HTR1D SASS6 MFSD8 AGMAT CENPM TMEM237 LRRCC1
FOXA3 FOXM1 ZNF142 PRRT1B CTU1 PCGF2 PPAN-P2RY11 GTF3C6 MAP7D2 STC2 SPG21 FAM120A TMT1A PIWIL4 LSM1 PRSS12 SAPCD2 MRM3 NOL7 SETD7 APOL1 PTPMT1 ZC3HC1 HAVCR1 NFKBIA
ZNF444 MRTO4 SRSF3 ZNF384 UBE2M AGO2 ZBED3 SNORC LIPE PTDSS1 MSI2 PSMB2 ATP5MC1 IFI44L ASXL1 NUP35 ICAM3 BRIX1 QRSL1 PRELID3B TMEM138 MGST1 PAN3 CDC42EP5 PHF14
CXCL10 C19orf12 GRPEL1 DKC1 GNE TIMM17A KLHL23 FCHSD2 NR2C2AP SSU72 PSMB10 ERCC8 FUCA2 PIGB UBA7 CHST14 SMIM44 GDNF STK11 NOP58 KLF16 CCDC22 MCRS1 PPID COL9A3
RIN2 SBSPON IFI44 RILPL2 COPS7B TMEM97 RNF217 LMNB1 CIP2A TMEM126A SDF2L1 MPST DECR1 LSM5 CXCL17 FOXN2 ELOVL6 NDUFS3 TFDP1 MLXIPL TTC27 ZNF736 AKR7A3 UBQLN4 BAX
PLAAT2 RNF214 TBL1XR1 SLC39A6 TOR4A PHETA1 GSDMB LRP10 TBC1D30 CAPN8 RNF138 ZNF358 CPSF2 PSMB9 SLC35F2 NACC1 NTPCR MRPL11 BEND3 CASD1 ZFAND2A REG4 UGT2A3 FUT3 ALDH1B1
THUMPD2 SP100 CCDC51 RAN RAB27A SYNCRIP VCPKMT CDK2 MYO15B MTLN CCR6 RAD54L DDX18 POC1B-GALNT4 STAMBPL1 NT5C3B UQCC1 AIMP1 TOMM40L ERGIC2 ANKRD13B SHCBP1 IRAK1 USH1C KCNE3
NACC2 THRA GOLT1B RIPOR1 DHRSX RUVBL2 CISH CARS2 MCM5 GSAP RAB5IF DDX41 UHRF1 NLE1 LETM1 ABCF2-H2BK1 RAD51B SLC4A2 EBNA1BP2 BOD1 SENP3 NPM3 GEMIN4 PSMB6 ARMC6
EIF3G LRRC41 CKAP4 COPS6 DMTN DENND4B FBL MRPL42 GDF15 NAT9 ANP32A ALKBH8 TMEM248 HSPA14 EPSTI1 TRIP13 PALD1 SLC39A5 OASL COG7 CDT1 RABEPK IFITM3 BTN3A2 PTPRB
SH3RF2 MAGI1 NUP205 UBD ALG5 LRRC31 METTL26 ZNF621 PTPRA PARL ZNF219 ATF6B ATL1 NDUFAF6 TMEM147 POLD3 RTKN RNLS NHP2 DCAF15 QPRT SLC35B2 GPATCH4 IL17RB ATXN2L
GART THOC7 TRAP1 PRICKLE2 ANP32E LARS1 ZNF316 F12 ATP9B GTF3C4 ZBTB2 CAV1 JMJD6 MGME1 VBP1 PM20D2 E2F2 NOC3L ADGRG5 RYR2 LGALS9 CLRN3 MCRIP2 IFI35 BCS1L
PES1 CMPK1 SLC5A6 CEP57 APOBEC1 DCTN6 TXNRD2 NR2F2 DGCR8 NDRG2 ZNF710 PON2 DUS1L MOB3B SPAG5 FHL2 SUPV3L1 FAM216A PWWP2B AGTRAP DUT KXD1 GNL1 SREK1IP1 POLR3C
HMGA2 PLA2G3 SVEP1 TRMT11 ST6GALNAC4 TMEM238L MAPKAPK5 ADCY7 ANAPC15 DNAJC11 ENTPD5 HSPA9 PNPT1 SLC71A1 ZNF777 PGAM5 VTA1 MISO1 MANSC1 CCT5 MLLT1 CAMK1D RAD18 ARHGDIB METTL13
ICE2 HAS2 BIRC5 B4GALT2 CAB39L MAP3K20 LAPTM4B AURKAIP1 POLR1H AFG1L TYW3 MRPL19 ARHGAP11A XYLB GEMIN6 PLK1 QTRT2 PRMT5 UBXN11 KATNB1 IL17RE SEMA6D PPP1R26 ANKRD9 CDK5RAP2
BOLA3 SINHCAF DENND11 MIMS1 POLD2 LRP12 HEPACAM2 MCM7 DPP9 RPRD1B CXCL3 SERBP1 SUCLG1 MRPS18B SURF6 PPT1 AK8 DVL1 TACR1 NCS1 CYP2C18 PAK1IP1 LYRM1 NOL10 AARSD1
PRR12 SRC NKRF IFRD2 RAB29 COMMD9 TTC39A GTPBP4 IFIT5 NDUFS7 TRMT5 SSRP1 MRPS7 ECT2 DOHH DCUN1D5 MB21D2 TCF12 DFFB SNRNP40 CRACR2B EML3 DPAGT1 RAP2C BUB1B
EPN3 DEPDC1 DPH1 ANKRD40 A1CF BTC LMNB2 H3C13 AKIP1 CRLS1 GALC CLUH ALKBH2 SLC6A19 DDX39A TGDS GTF2H1 STX10 TAF4B LTV1 ALG8 TRMT13 IMPDH1 UTP18 QTRT1
ADH1C ECSIT JADE2 SLC35B1 PSME2 PPP5C ECH1 KRT81 SLC25A13 ESRRA RIOX2 MAB21L4 NDUFC1 DNPEP DAXX MUS81 ZNF581 GRK2 TYMS IRF8 MRPL1 LONP1 MRPL47 XAF1 PHGR1
SMAGP NUAK1 C1orf35 WDR43 MEST MRPL58 ABCC2 PSMC4 TAMM41 TBL3 FAF1 STARD10 SEPHS1 HACL2 TANGO6 VWA2 RNF220 MALRD1 KMT5A APTX SSBP1 ESD FBP1 BORA ELFN2
SLC25A12 MTMR2 BCL2L14 GPRC5B SENP1 UQCRFS1 MRPS35 EIF6 SEH1L NOC2L TRIM15 SLC16A14 FANCD2 TXLNG FAM156A PLBD1 PABPN1 MMS22L NABP2 HAX1 BANF1 ABCF2 OAF MGLL PRELID1
DUSP12 SLC25A10 PRMT6 ACE2 CLINT1 KEAP1 ZBTB24 RBM39 MTUS1 URB2 PEMT PKN3 AIFM1 SPON1 PIERCE1 DIXDC1 TNPO2 CCNB1IP1 PHF23 FBXO28 METTL5 CASP8 NR2F6 AOAH SLCO1B3
NUP42 EBPL RPL7L1 SOAT2 CCDC85C MRPS2 CHAF1A PUS1 CCDC50 SUV39H1 MKS1 DUSP7 USF2 PPRC1 GYG2 METTL17 SNRPC FBXL19 PTCD3 UTP25 TYRO3 STEAP1 BTNL8 PHB1 RBM24
TRABD ETV6 POLR2G FBRSL1 INVS STX18 BLNK AKT2 COMMD4 PDZD8 LRRC8D ABCE1 PRKACB TLCD3A YAE1 NME1 INHBB RAD51AP1 TRAPPC13 CD276 NUDT3 DPH2 IL2RG TPX2 SSTR1
GRAMD1B EPHB4 RPS19BP1 ZDHHC2 TMEM39A DNAJC7 PRTFDC1 RNF157 PXYLP1 UCK2 HMGCS2 LTAP1 NEK4 GPR15LG RTP4 MED12 TMPO COPS3 FKBP10 ISG20 NOL6 RNF126 NELFCD TSR1 MYC
PIK3AP1 PLCH1 HNF1B MDC1 PPP1R1B CHORDC1 POLR1D UTP15 SLC6A4 PKN1 NDST1 AK4 NOL12 SLC12A8 APOL6 DPP7 DHODH MAPKAPK3 CTNNBL1 INO80 DDX46 SNTB1 CENPA LRRC59 NHSL1
MCM3 NDUFB10 MTMR4 EREG COL17A1 ATP5PB SLC38A1 RPL14 CENPB RCN1 WDR74 HSD17B11 TCP1 PIWIL2 CTSS CDKAL1 EXOSC8 RABL3 CC2D1A LSM6 JAML SMAD6 ZNF507 PDHA1 WSB2
SRMS SLC7A6 MMP7 RASSF7 ZNF37A ADH7 TMEM223 HNRNPUL1 XBP1 REXO1 NLRC5 MRPL9 NR1H3 DESI2 METAP2 MRPS22 PPP1R16A PLSCR1 TRMT61A SMIM26 ALKBH4 FAM174C COL4A2 IFIH1 ZNF598
AEN UBL4A GGT6 ASB13 GPN1 MIURF RBM4 IRF2BP2 SLC9A2 SGO1 ATP5F1D PLP2 STYXL2 HOXA11 EEF1AKMT4 PPIL3 TRPM2 ENTREP3 USP13 TLDC2 PPP1R35 AKR1B10 UNC13D ZNF768 FABP1
EEF1B2 PCK1 TUBA1B E2F5 NOL11 AGPAT5 SHPRH TEAD4 MGST2 GRWD1 PUS7L DNAJA3 MAZ GJB2 DCTPP1 TMEM106C PNPLA6 ZFP64 IL7R MRPL50 NFXL1 TCTN2 HDAC7 HNF4G EMC4
NOLC1 RPL3 ZDHHC6 MRPL16 AP1S1 GPT2 CCDC86 CCDC59 SNRNP35 SRSF10 HIP1 MX2 CHCHD6 AMER1 DHX35 TSEN2 PTPRU POLR3K ENTPD6 RAI1 CCDC43 NDUFS2 PDHX CYP27B1 TNFAIP8L2-SCNM1
CUTA RFC3 SLC9A8 TFEB CTPS2 LARS2 TMX2 PFAS NDUFAF4 TMEM265 GNL3 SSBP4 CFAP97 CTTNBP2 NFKBIB DPH3 KLHL36 VPS52 NVL ARL14 BNIP1 DDC ATOH1 SLC43A1 TSEN15
SEMA3A IKBKE EIF2AK2 KRTCAP3 AMIGO2 SNRPA1 IL33 SULT2B1 EEPD1 HOXB13 HOOK2 UBE2C SAMD10 MTIF2 MRPL18 PLPBP APIP TOMM5 CARM1 GINS1 MYO1A MIIP RPL9 YARS1 MCPH1
SH3BP1 GCNT3 RPL29 MFSD2A IL20RA TWNK OXNAD1 B3GALT5 MICOS13 PROCR EIF2A KRR1 TDRD3 EEF1E1 VRK1 ZMYND19 CLTRN GUCY2C CYP2B6 FKBP8 CD320 MTAP MRPL51 NIFK IPO11
ACBD5 KCTD1 SLC38A5 PMEPA1 GPR137 PDIK1L FCMR TSR3 NFKB1 CHCHD4 MYL6B MRRF MRPS34 MSTO1 MLLT6 DMRTA2 AKT1S1 GINS2 POLR1B PRR5L COX10 CRYBG1 MRGBP AIRIM KIF1C
MACC1 SERF1A SMARCC2 CDCA5 ADISSP MFN2 ICA1 MRPL20 RNF145 EXOSC10 SRPRB DMAP1 ANKRD40CL BRD7 TMEM38A COMMD3-BMI1 GMEB1 RNASE12 IPO8 NUF2 MTX1 HTRA2 EXOSC9 KPNA7 NACA
HASPIN EXOSC1 PBK CFTR LRRC45 MALSU1 ISOC2 FYB1 XPO4 R3HCC1 E2F4 CFLAR KHSRP MTPAP NDUFAB1 BYSL MMACHC TMEM109 EIF2B5 SENP6 BTNL3 TAF5 ETV4 MBNL3 KLK12
TELO2 HNRNPD ACTL8 NUPR1 TSPO DNAJC22 RIN3 CIAO2A FABP6 AURKA MTA1 FTSJ3 MSL1 IDH3B POLRMT DHX33 AKAP8 DMKN FASTKD2 KRT7 TSSC4 FAM81A FAR2 TRMT2A UBA2
UBE2E1 IPO5 TPD52L1 CEACAM5 TCERG1 MRPL43 CWC15 NUP54 SNU13 ATP5IF1 TMEM101 CEP41 TOMM40 IFI16 ERAP1 ITGB8 NUBPL CIZ1 TMBIM4 DAZAP1 TACO1 GTSE1 GNG4 UTP14A NDUFAF5
TAFAZZIN CDH17 RNF167 VPS33A RPUSD2 MRPL45 TIMM23 ZNF787 HDGF FKTN HROB POLE3 CALML4 UAP1L1 NIP7 SLC22A3 DGLUCY EHF MTA2 CDC23 MAGOHB CC2D2A SDF4 WDR4 COMMD7
RGS16 RBM47 BCKDK PEX5 DHRS11 ZNRD2 CHPT1 HSD3B7 CENPV EMC8 RBM17 AKAP17A HSH2D IRF3 GIPC2 ZNF630 C9orf152 TASOR2 POLR2I MRPL36 RBBP9 NGEF CLMP E2F3 UBXN8
KCNH8 PSMD5 ANO1 KCNN4 MYO19 ZIC5 COMT CTDSP1 AXIN1 NAA20 TMEM243 TMEM54 OTUD4 TMC5 PLIN2 NUDC SLC19A1 MAPK3 RCHY1 CLPP NOTCH3 RRP15 SLC44A4 RCC1L PHF19
SNX13 AUP1 MRPL37 ABO RPP21 ADSS2 SRSF8 SHH BCL11A LTBR DAB2IP HMCN2 BTF3L4 GPA33 IPO4 NR1I2 UTP20 NSD1 HAUS2 COA7 UNC93A MECOM SPCS2 CLN3 FASTKD4
SLCO3A1 SLC52A2 ATAD3B EXOSC4 SLC16A9 MTMR11 CSK PACSIN3 FAM47E-STBD1 PUSL1 VPS54 SIVA1 UNC50 NUDT8 GSTO2 RPS6KA4 AADAT RP9 MED9 FASTKD3 EIF2S3 TRIB3 CA12 NT5C RRP1B
SRRM5 CEP20 IARS1 UROD BIVM EIF4E PRC1 ESPL1 MRPL4 NSMAF IFNGR2 DENND2D RPL6 DUS2 ABT1 CYB5D1 HSPD1 RPL21 UBE2L6 C3orf85 PPFIA3 PHLDB2 FAIM ARSL MAU2
PNKD SLC18B1 PARP10 GCSH PRDM11 DNAJC17 PSMG3 C1orf216 FAM171A1 ZPR1 SYK KIF9 DUS3L PYCR1 RAB11FIP5 PPIL1 PKMYT1 MRPL34 CCDC34 ANKRD22 TRUB1 NUP210 CAMTA2 COA6 RAB15
NEK6 MZT2B ALDH3A1 TIMM9 RCC1 TRMU MTREX TRABD2A NKX6-3 FABP5 YJU2 HHLA2 TCF7L1 C4BPB PCNP LRRC19 FBLIM1 KLK6 ZNF584 ATE1 NAA15 SEPTIN8 KIF23 DUS4L KAT2A
VEGFB VPS36 TUBGCP3 NIF3L1 ALG3 LRR1 EI24 SAMD9L GOSR1 TMPRSS4 SMAD1 CCNB1 ITPKB MON1A STAP2 DDX51 IL27RA SKA3 AGR3 FIRRM HNRNPDL MUC1 PRPF19 NAA10 PSMC3
TANK TSPAN8 BARX2 GRIN2B ZNF579 APH1A POLR1F SIRPA MVB12A AGR2 SMARCE1 DHRS9 YTHDF1 YAP1 ZBTB38 RPUSD1 RBM26 DCDC2 CRADD BST2 XPOT THYN1 LURAP1L UTRN CDC26
NTHL1 PRLR RRP9 ITPA CAPN15 SF3A3 CDCA7 TNFSF10 FOSL1 TMEM183A CUEDC2 CDC42EP1 PDE3A ZNF689 HNRNPH3 PRDM10 CDK2AP1 CILK1 SORD CTSE DDX10 AATF FRAT2 MMP25 TOMM22
NRAS SFXN4 SAAL1 MOGS IL32 MRPL23 RTN4IP1 RBM42 ZHX2 PSMD11 PTDSS2 DNAAF2 EHMT2 PPIF LSM3 OVCA2 HIRA AP5B1 HSPE1 MYBBP1A C2CD2 P2RX5 CCL20 EIF2D IFNL1
TBL1X P3H4 ST6GAL1 YBX2 HNRNPL EIF5AL1 METTL21A USP24 TIMCC TIGD5 UTP4 SLC10A7 LAMTOR4 HNF1A NXT1 BDH1 ZNF395 CCNA2 RAD51D CHEK2 PMP22 ZNF586 SPHK2 CHD3 INTS13
NRARP NDC1 PDS5A PLD6 HYPK ADAP1 U2AF1 TIPIN LSM12 PAICS EPHX4 ANP32B FOXRED1 TXNDC15 PSMB5 MRPL12 KAZALD1 DTX3L PPIH TNFRSF10A DNAAF5 RRS1 PIGU FAM204A MRPL46
EXOSC5 ANPEP NOAZFP NPRL3 CXorf49B RFLNA PLCB4 PXMP2 DDX47 ZHX1 INO80D MTHFD1L CRYZ RANBP1 IMP4 SLC3A1 CIAO3 CHDH SRSF1 ZNF805 TMEM63C BCL11B CNPY2 WDR5 CDX1
ZCCHC10 SLC6A9 BID QSER1 SNRPD2 UBE2Q2 AGBL5 SUPT7L COX20 CDK5RAP1 GNAL PM20D1 GRPEL2 THAP4 GFER LSM4 NUP62 COMTD1 PHB2 POLR3F MX1 ZFTA ITGBL1 TIMM44 CDC6
TMEM98 KIF22 PARP14 NGDN CTTN DPH7 GBP1 LZTR1 ADGRL1 DNAJB11 LONRF3 AGAP3 KCTD15 IRF9 SGK3 PA2G4 TSFM TSPAN1 CGAS RITA1 ZBTB7A CHCHD10 INTS3 YARS2 CCDC167
NPR2 NIPAL2 POLR1G INTS14 BCL7A SNRPB BCCIP RPL26L1 SMIM31 TGFBRAP1 AK1 NELFE OSBPL5 AK2 PGF EED MLKL MRPL30 ST6GALNAC1 UQCR10 PLAU HSPBP1 COA3 NCLN PEX14
DBNDD2 ZFP91 MRPL39 FASN ITPKA ADGRF1 SRPK1 CFAP298 PDCD2L RPS10-NUDT3 PHF10 MYG1 ADCY8 METTL18 CRIPTO FEN1 ADORA2B HPDL SCMH1 CCDC170 PSMB8 ZMYND8 PAM16 LYPLA2 FKBP4
CWC22 HS6ST2 FERMT1 TOMM6 NME6 PHF5A TRMT61B MMAB ADGRG6 CHCHD1 THOP1 NOSTRIN ALPP PLEKHA4 ACSL6 RPF2 TMUB1 MIX23 EPOP POLR3D PODXL2 OAS3 SPTBN2 RDH13 USP46
SLC25A43 TRMT6 AHSA1 MED24 SLC38A4 IYD NUP37 DTNBP1 TRIM65 BATF2 B3GALT6 ZNF32 SLC35G1 TLE5 NDUFB8 AMPD2 CMBL CDCA3 KALRN PDSS1 ARHGEF1 GAR1 PIGC ZBED2 TIA1
TFAP4 SARS2 PYDC1 ETV7 DDX54 DCP1B CITED1 UFC1 NCAPD3 GSPT1 RANGAP1 TARBP1 HKDC1 VILL ASB9 FKBP14 ACSL5 BCL3 VARS1 CCNI
